Set: CRCGN015_HEPG2_48H:C05
Species: Homo sapiens
Database: Harmonizome dataset Carcinogenome Chemical Perturbation Carcinogenicity Signatures
Description: tranilast 33.33 um perturbation at 48 h in HEPG2 (Carcinogenome)
Set type: small molecule perturbation
Association: gene-small molecule perturbation associations by differential expression of gene following small molecule perturbation
Measurement: gene expression by L1000 assay

Increased expression (9):
- ANO10 (anoctamin 10)
- VGLL4 (vestigial like family member 4)
- ALDOC (aldolase, fructose-bisphosphate C)
- PMM2 (phosphomannomutase 2)
- FPGS (folylpolyglutamate synthase)
- MLH1 (mutL homolog 1)
- TBPL1 (TATA-box binding protein like 1)
- COQ8A (coenzyme Q8A)
- OSGEP (O-sialoglycoprotein endopeptidase)

Decreased expression (3):
- VDAC1 (voltage dependent anion channel 1)
- SLC35F2 (solute carrier family 35 member F2)
- HEATR1 (HEAT repeat containing 1)
